Organism: Homo sapiens
Source: Harmonizome dataset LINCS L1000 CMAP Chemical Perturbation Consensus Signatures
Set type: small molecule perturbation
Association: gene-small molecule associations by differential expression of gene following small molecule perturbation
Measurement: gene expression by L1000 assay

Increased expression (256):
DDIT4, XPOT, EIF4EBP1, SHMT2, HSPA6, BAG3, ASNS, SLC7A11, YARS1, ASCC1, XBP1, SLC33A1, HERPUD1, CLCN3, DNAJB1, TRIB3, HAX1, BET1, RNF13, HMGCL, MOCS2, KRCC1, LIAS, MANF, NUPR1,
SLC35B1, SARS1, APTX, LDAH, GNS, ATP2C1, TSC22D3, SERPINI2, CYB5R1, MARS1, PSAT1, INHBE, PPID, NUCB2, SEL1L, P4HA2, CRELD2, RAB29, STAMBP, MTMR4, PCBD1, TXNRD1, BCL2L13, LRIF1, PGCKA1,
HSPA5, EPRS1, GLRX, SLC43A1, TRIP4, HDHD5, DDOST, BNIP3, SDF2L1, SCN3A, SPG21, DUS4L, HSPBAP1, AP3S2, SNAP23, PCK2, CARS1, TPP2, IARS1, PPCDC, CGREF1, ARHGEF2, METTL22, DDX50, CACYBP,
SEL1L3, PDIA4, CEBPB, IBTK, PDIA3, STC2, GOLGA5, VPS8, TUBBP5, MPI, MXD1, AARS1, SLC15A2, HSPA1L, IFRD1, SERP1, TGDS, SLC1A4, HSP90B1, DNAJB9, MARF1, HYOU1, HSPA13, RIOK2, PDIA5,
HOOK1, GTF3C3, UGDH, NDUFAF1, ARG2, PDE4DIP, EXOC7, SSR2, TAOK3, SLC3A2, PSPH, ATF4, PHKB, PLCH1, KATNB1, ZKSCAN1, NHEJ1, MIA3, HSD17B4, MTHFD2, HIBCH, IRAK4, ACAP2, TOM1L1, HSPA1A,
DTWD1, P4HB, OGFOD3, ANXA7, GALK2, PHGDH, TTC17, SH3YL1, THAP9-AS1, KLF8, PITX2, NUDT2, CDC16, DAP3, RGP1, SPCS3, SLC35E3, TAF6, MFSD1, GMPPA, NUDT13, PLAAT1, UBXN2B, CYSLTR1, SYF2,
AHSA1, VPS50, MKKS, MCOLN3, GFPT1, NDFIP1, EIF2S2, DCUN1D2, OARD1, GTPBP2, TRAPPC11, FBXL14, CPSF4, AGGF1, PDIA6, NADK, FAM149B1, COG5, HSPB1, ARL4A, ADPRM, CDK4, TXNDC15, FUT1, ENOX2,
EIF5, RPL22, SLC16A7, STX18, ANKRA2, ENO1, SLC31A1, CCPG1, TMEM184C, JMJD7, CBS, OS9, MTO1, ELF5, KRIT1, UQCR11, PLCB1, SPR, LETMD1, DNAJC10, MON2, FASTK, DNAJB6, WARS1, IDH1,
ERCC5, CNPY2, SPACA9, PPWD1, CTH, ABCA11P, P2RX4, PSMD4, STX17, ZNF140, SAXO6, SEC23B, SMAGP, PGD, UFSP2, HABP2, FAM114A2, CMAS, PRSS1, ACVR1B, HMG20A, ELMO1, NLRP3, HBP1, CBR4,
HEXB, CLCN6, ALDH4A1, MTHFSD, MTUS2, DFFB, MRPL18, NIT1, PMM1, RNF41, ERO1A, ERP29, RTF2, ABHD4, OXSM, MAGT1, SNX3, SMC4, TMEM258, CPN1, MED8, NUDT11, ZFAND6, TTN, RAD17,
ZNF277, LARP6, USP8, POPDC3, MTIF2, PPIB

Decreased expression (191):
CCNA2, CCL2, H2BC21, NUP153, RPS6KA1, H2AX, CCN2, CDCA4, INO80D, ASXL1, IER3, PPP2R2D, TENT4A, NCAPH, SDHA, ZNF324, EGR1, H1-6, TMEM115, SDHAP1, APBA1, SASH3, GTF3C4, RBM25, MED17,
TMEM11, SMAD7, KPNA2, SOSTDC1, CLCF1, URB2, LBH, HBB, HPS6, CD8A, PRPF40A, ALAS2, KBTBD2, TRIM29, LBR, GEMIN4, PCDHGC3, BAZ1A, PPP4R1, EDN1, ARID5A, TUBB4B, SLC12A4, GBP1, MID1,
PHLPP2, LRRC8E, HPD, FSTL3, CUL3, MISP, SLC4A1, SERPINF1, USP7, MARCKSL1, RASSF1, LAMB2, OR10J1, BYSL, WNT11, B3GAT1, WEE1, MAPRE1, MAP2K3, BCL7A, KIF23, SRF, VANGL1, TRPV1, CD3D,
SH3GL1, EPB41L5, ADAM20, RHBDF1, ISG20L2, LIF, FABP4, H2AC14, WNT16, RBMS2, DDX39A, H2BC9, SOWAHC, DHX15, UBIAD1, RPS25, EPHA2, OASL, ZNF136, PAK4, LMNA, MPP3, SAMD4A, NFRKB, LUZP1,
PRDX2, KIFC1, PTRH2, SNTB2, ZNF574, TRIP13, LCAT, BIRC5, PRRX1, CREBZF, ACTA2, BUB1, SYNPO, HLA-F-AS1, PCMT1, JUNB, MAD2L1BP, TM4SF1, CDCA3, FST, IFITM1, PPRC1, MSH6, NOP16, CRKL,
ILF3, ZNF335, IL32, SPHK1, PTPRCAP, SYNCRIP, ADGRL3, NUP62, ELN, ANKLE2, SERTAD3, NLGN3, SACS, KRT17, NTF3, HCCS, GPRC5A, POLR1C, KIR2DL1, MXRA5, EMP2, EFHD2, MAP7D1, ACSBG1, TAF5L,
COL4A1, FASLG, RGS6, EMCN, UTP18, CDHR1, CHERP, PHF10, H2AC18, RBMS3, TGFBR3, ACTG2, NUDT7, NUFIP1, PTPN21, GPR153, CENPA, PCDHGA3, FOSB, MCAM, TYRP1, RHOG, NR6A1, LCK, AURKB,
NOCT, FGFBP1, ANGPTL2, IRF1, MTMR10, PPP2R1B, H1-2, CHST7, SCN1B, POTEKP, GJB3, SFPQ, CDC5L, PAIP1, GJC1, HNRNPA0

Gene list: BRD-K36376229
